# NRF1 KO MOUSE GSE35124 CREEDSID GENE 2150

Organism: Mus musculus
Source: Enrichr library TF Perturbations Followed by Expression
Set type: genes differentially expressed after knockdown, knockout, mutation or overexpression of the named gene
Resource: http://www.ncbi.nlm.nih.gov/geo/

Up-regulated or higher (328):
Slc25a5, Echs1, Slpi, Msrb1, Slc22a1, Cd81, Gstm2, Apoc2, Hmgcs1, Tgfbi, Ldha, Tspan31, Slc16a2, Bhmt, Rpl3, Ccnd1, Il5, Slc25a25, Plk3, Tmsb4x, Grhpr, Serp1, Ctnna1, Junb, Cfb,
Ttr, Slc25a19, Pgam1, Perp, Alas1, Creld2, Wfdc2, Rpl27, mt-Nd4l, Rpl17, Coa3, Lgmn, Ap1s1, Mgst1, Abcb11, Brd2, Inhbe, Tagln2, Avpi1, Aldh1a1, Paqr9, Nmi, Atp6v1f, Ctsz, Commd3,
Tmem53, Slc39a7, Stmn1, Ctsb, Clic1, ADH1A, Rpl11, Erp29, Itm2b, Ephx1, Rpl22l1, F11r, Rpl36al, Rpl36a, Morf4l2, Hmga1, Sem1, Fth1, C4bp, H2az1, Myl6, Snap47, Eif4h, Entpd5, Tgm2, Rhoc,
Sqstm1, Rbp4, Chchd2, Dnajb11, Gstm3, Mfge8, Pon1, Bst2, Crot, Rps29, Ldlr, Lhpp, Cyb5a, Dnajc19, Sec61g, Igfbp1, Rrbp1, Rps23, Mgrn1, Adh5, Pcna, Gpx4, Tmem176b, Gstp1, Wbp1,
Marco, Apoc4, Lonp1, Rpl19, Rpl8, C8a, Clec4f, Cct5, Hmgcl, Grn, Eef1a1, Tpt1, Azgp1, Nenf, Rpl38, Mad2l2, Bhmt2, Jund, Lrrc58, Gstm1, Tmed3, Pepd, Selenof, Acbd4, Selenop,
Hao1, Cp, C3, Abhd4, Hagh, Fbxo6, MARC2, Slc39a4, Tubb2a, Srebf1, Alb, Fam25a, Lmna, Hspa5, Ubb, Gale, Comt, Rpl5, Ctsh, Cox6c, Rplp1, Cib1, Got2, Lpl, Elovl1,
Ctsd, Gdf15, Sec61a1, Atf5, Col18a1, Syvn1, Mrpl20, Rps12, Vdac3, Hsd17b2, Crip2, Ubc, Mdh2, Acaa2, Ppp1ca, Mbl2, Spp2, Tuba1c, Tnfaip8l1, Surf4, Adgre5, Pdia3, C1qc, Ly6d, Rps7,
Lgals3bp, Pdia6, Pttg1, Ywhah, Ly6e, Pafah2, Dhcr24, Plin2, Acat1, B2m, Slc35b1, Ifitm3, Ehd1, Mcm6, Gmnn, Cotl1, Mrps28, Cd5l, Krt18, Amacr, Ifi27, Lamp1, Itgb5, Fabp2, Hnrnpab,
Pnpla7, Lonp2, Atp5f1b, Ctsl, Atox1, Tmem109, Cyp2e1, Rps27l, Krt8, Psen2, Neat1, Rplp2, Cnih1, Csrp2, Dcn, Myl12b, Rack1, Rpn2, Glud1, Dusp6, Ran, Rer1, Rps20, Prdx1, Cdo1,
Capzb, Ahsg, Pglyrp2, Akr1a1, Nme2, Tmem176a, Hpx, F12, Hint1, Hsd3b7, Gas6, Tuba4a, Tmed10, Manf, Rpn1, Gsta2, Fau, Igfbp7, Rps13, Blnk, Gsta1, Sc5d, Ctss, Aqp1, Lum,
Chchd10, Gcgr, Hnrnpa3, Taldo1, Phyh, Anxa5, Dbi, Slc22a7, Rpl12, Rsrp1, Arpc1b, Lsr, Rps27a, Rpl10, Hprt1, Lrg1, Fabp1, Cox7a2, Adh4, Polr2l, Arsa, Serinc3, Csad, Glul, Calm2,
Rpl41, Rpl15, Lect2, Coxfa4, Cox17, Nr1h4, S100a10, Urod, Polr2g, Hdhd3, Rps16, Cs, Atp5if1, Hsp90b1, Calr, Cox5a, Tmed9, H3f3b, Romo1, Spcs1, Eif3l, Thyn1, Rps28, Cox6a1, Abcb4,
Gsn, Serf2, mt-Co2, Fmo5, Hp, Echdc2, Atp5mc3, Nr2f6, Clu, GULOP, Cdk5rap3, Hsp90aa1, P4hb, Cyp1a2, Lgals1, Elob, Zfpm1, Myh9, Apoa1, Klf2, Sec61b, Apof, Gpd1, Mcfd2, Nudt7,
Rpl39, Rarres2

Down-regulated or lower (186):
Mcrip2, Etnppl, Adk, Hpd, Gcat, Pex11a, Ddt, Mat1a, Uqcrh, Gcdh, Slc27a2, Ttc39c, Ftcd, Ddi2, Ndufa5, Ephx2, Slc38a4, Mpnd, Uroc1, Slc38a3, Suox, Cd302, Eif4ebp3, Amy1, Pipox,
Dpyd, Ndufb9, Stard10, Lars2, Hacd3, Ass1, Thrsp, Atp5pf, Plin5, Sdr42e1, Aldob, Eci2, Ndufb10, Slc3a1, Pigr, Pgrmc1, Gpx1, Qdpr, Vkorc1, Paox, Acadvl, Bphl, Aadac, Angptl4, Proc,
Scap, Atp5f1c, Cpn2, Pxmp2, Hal, Cisd1, Fgb, Slc37a4, Pah, Psma5, Ebp, Gpcpd1, Apoc1, Gchfr, Fgg, Uqcr11, Gls2, Asgr1, Atp5f1e, Cyp7b1, Nrg4, Agxt, Gabarapl1, Sun2, Lpin1,
C12ORF57, Por, Fbxo31, Macrod1, Park7, Gsta3, Aass, Mtarc1, Gnmt, Upb1, Nfe2l1, Mst1, Abcg5, Ndrg2, Ambp, Selenbp1, Maob, Rida, Gsto1, Sephs2, Gpt2, Aldoa, Hyi, Cmbl, URAHP,
Cmtm8, Cyp17a1, St3gal5, Dcaf11, Uqcc3, Sardh, Serpinf1, Fbp1, Sord, A1bg, Sirt3, Aldh6a1, Mrpl14, Acox1, Got1, Apoh, Hspd1, F7, Kng1, Pigq, Agt, Psma7, Aldh1l1, Agmat, Tm7sf2,
Cfi, Gstk1, Hsd11b1, Ahcy, Tmbim6, Arg1, Mlycd, Fga, MT2A, Apoa2, Qprt, Aspg, Itih3, Tat, Bnip3, Man2a1, Kyat3, Uba52, Psmd3, Gamt, Sfxn1, Eci1, Acsl1, Plg, Creb3l3,
Mfsd2a, C8g, Gys2, Fpgs, Gadd45g, Itih4, Fetub, SULT1D1P, Mcm10, Pomp, G0s2, Asl, Sult1a1, Serping1, Uox, Sds, Nnmt, Saa4, Apoc3, Aqp8, Khk, Fmo3, Coasy, Acot1, F10,
Hrg, Slc25a47, Slc27a5, Pecr, Hgfac, Cfhr2, Upp2, Polr2k, Psmb4, C4b, Serpina6

Study: GSE35124
